FOXO1 SIRNA HESC HUMAN GSE94036 RNASEQ DOWN
Homo sapiens, ChEA3 benchmark signatures

Content: genes that go down after a single transcription factor is knocked out, knocked down or overexpressed (GEO study)

Genes (307):
A2M, ACTB, ACTG1, ACTN4, ACTR3, ADAM12, ADGRA2, ADM, AEBP1, AHNAK, AHRR, AKAP12, ALDH1A1, ANGPTL2, ANO6, ANXA1, ANXA11, ANXA2, ANXA5, APP, ARHGEF12, ARID5B, ARL15, ARMC9, ARNT2,
ARRDC3, ASAP1, ASPH, ATP2B1, AXL, BDKRB2, BGN, BICC1, BMPR2, CALM1, CALM2, CAPN2, CAV1, CAVIN1, CBX5, CCDC14, CCDC80, CCN1, CCN2, CCND1, CD44, CDH13, CDK19, CEMIP, CEP170,
CFL1, CHD3, CHD4, CHRM2, CLDN11, CLIC4, CLIP2, CNN2, COL12A1, COL16A1, COL1A2, COL6A1, COL6A2, COL6A3, COL8A1, CORO1C, CRIM1, CTNNA1, CTSK, CXCL12, DAB2, DBN1, DCHS1, DDAH1, DDX5,
DENND2B, DHCR24, DKK3, DOCK1, DPYSL3, DRAM1, DSEL, DST, DYNC1H1, ECM1, EGR1, EHBP1, EIF4EBP2, EIF4G2, EIF6, ELK3, EPAS1, ERAP2, EXT1, F2R, F2RL2, FADS2, FAP, FARP1, FAT1,
FAT4, FBLN2, FGF7, FGFR1, FILIP1L, FLNA, FLNB, FLNC, FN1, FOXN3, FOXP1, FRMD6, FSCN1, FTH1, FTL, GABARAP, GBP2, GBP4, GJA1, GNAI2, GNAQ, GNAS, GNG12, GNPTAB, GPNMB,
GPX4, GREM1, GSN, H3-3A, H3-3B, HEG1, HIC1, HMGA1, HSP90AA1, HSPA8, HTR2B, IDS, IGFBP5, IRAG1, ITGA11, ITGA4, ITGA6, ITGAV, ITGB1, ITPRID2, JAK1, KANK2, KIF26B, KIRREL1, KLF12,
KMT2E, KRT19, L1CAM, LASP1, LGALS1, LMNA, LOX, LOXL4, LPP, LTBP2, MACF1, MAN1A2, MAP1B, MAP4, MAP4K4, MARCKSL1, MCL1, METAP1, MGAT5, MITF, MKI67, MME, MMP11, MMP14, MMP2,
MOXD1, MSN, MT-CO1, MT-CO3, MTCL1, MXRA5, MYH10, MYH9, MYL12B, MYLK, MYO10, MYO1B, MYO1D, NBPF14, NCOR2, NEK6, NES, NF1, NFAT5, NONO, NOTCH2, NR1D2, NR2F1, NR2F2, NREP,
NRP1, NUMA1, OLFML2A, PALLD, PALM2AKAP2, PAMR1, PCDH10, PCDH18, PDE4DIP, PDE5A, PDGFC, PDGFRB, PEA15, PEAK1, PGAM4, PKIG, PKM, PLS3, PLXNB2, PMEPA1, POSTN, PRELP, PSG4, PTGFRN, PTMA,
PTMS, PTPRK, PXDN, RBFOX2, RECK, RND3, RPS16, RPS23, S100A6, SACS, SDCBP, SEPTIN11, SEPTIN9, SFRP1, SH2B3, SH3BGRL, SH3BGRL3, SLC22A5, SLC5A3, SLC6A6, SLC7A14, SLFN5, SMAD3, SMARCC1, SMIM29,
SNX9, SOX4, SPOCK1, SPON2, SQSTM1, SREBF2, STMN1, SULF1, SYNJ2, SYT11, TAGLN, TANC1, TAOK1, TCF7L2, THBS1, THBS2, THY1, TIMP2, TLN1, TMEM119, TMEM123, TMSB10, TMSB4X, TNC, TNFRSF19,
TNFRSF21, TNS3, TOP2B, TP53INP1, TPM4, TRAK2, TRAM2, TRIO, TSPAN5, TTYH3, TUBA1A, TUBA1B, TUBB2A, UACA, USP22, USP53, VAT1L, VCL, VIM, VSTM4, WARS1, WDR26, WLS, WSB1, XRCC5,
YBX1, YWHAQ, YWHAZ, ZBTB38, ZFAND5, ZNF106, ZNF618
